Gene list: A549 ELLAGIC ACID 10NM 72H
Species: Homo sapiens
Database: Enrichr library Sciplex Drug Perturbation Signatures 2025
Set type: genes differentially expressed after treatment with a drug or compound
Resource: https://jaspar.elixir.no/

Up-regulated or higher (500):
ABCC3 ABL1 ABLIM1 ACAD10 ACBD3 ACOT9 ACYP2 ADAM17 ADGRG6 AGFG1 AGR2 AHI1 AKAP12 AKT2 AKT3 ALCAM ALDH3A2 ALDH3B1 ALDH7A1 AMIGO2 ANK3 ANKIB1 ANKMY2 ANKRD28 ANTXR1
ARF4 ARFIP1 ARHGAP18 ARHGAP26 ARHGEF12 ARHGEF28 ARHGEF7 ARID1B ARIH1 ARL5B ARPC2 ATG13 ATG7 ATL3 ATP1B3 ATP6V0A1 ATXN10 ATXN2 AUTS2 B4GALT4 BAG1 BAIAP2L1 BASP1 BCL2L1 BICC1
BLTP1 BMERB1 BMP6 BMPR1B BRAF BTAF1 BTRC C1RL CACNA1D CACNA2D1 CACNG8 CADM2 CALM1 CCDC57 CD55 CDKAL1 CEACAM1 CEP290 CFH CHD3 CHGB CNIH1 CNKSR2 CNKSR3 CNOT10
CNTN1 CNTNAP3 COG5 COG6 COQ10B CP CREBBP CSGALNACT1 CSNK1A1 CSNK1G1 CSNK1G3 CSTPP1 CTDSPL CTNND1 CUL3 CYB5B CYP24A1 CYSTM1 DAPK1 DAPK2 DCAF10 DCP1A DDIT3 DDX17 DIAPH2
DIP2C DKK1 DLGAP4 DNAAF9 DNAJC1 DNAJC3 DNPEP DPP7 DRAM1 DSCAML1 DSPP DSTN DTD1 DUSP5 EDEM3 EEF1A1 EFHC1 EGR1 EHBP1 EIF2A EIF2AK3 EIF2S2 EIF3J EIF4B EIPR1
ELF3 EML4 ENOSF1 ENSA EPAS1 EPS8 ERC1 ERC2 ERCC1 ERRFI1 ESYT2 ETFA ETNK1 EVI5 EYA2 EZR FAM107B FAM168A FAM168B FAM177A1 FBXL18 FBXW7 FCGBP FCHSD2 FGA
FGD6 FGG FN1 FOSB FOSL1 FRYL FUBP1 GAB2 GABRB3 GALNT15 GARNL3 GBE1 GCC2 GFPT1 GNAI1 GOLPH3 GPCPD1 GPRC5A GRAMD1A GRID1 GRN GSE1 GTF2H1 GTF2IRD1 HBP1
HDAC8 HDAC9 HECW2 HIBCH HID1 HIP1 HM13 HNRNPD HNRNPUL1 HPGD HSPA12A HUWE1 IBTK IER5L IGSF1 INO80D IQGAP2 IRS2 ITFG2 ITGAV ITGB4 ITPR2 JAK2 JUP KANSL1
KCNK6 KDM5A KDSR KLF5 KLF6 KLHL5 KYNU LARP4B LCOR LDLR LIMCH1 LIPH LITAF LMBRD1 LMNB2 LOC102724023 LPGAT1 LRMDA LRP10 LRP5 LRRC36 LTBP1 LYRM4 MACROD2 MAGI2
MANBA MAP3K14 MAST4 MDM2 MEF2D MIB1 MKLN1 MMAB MPRIP MRTFB MSN MTHFD1L MTM1 MTUS1 MUC13 MUC5AC MUC5B MUSK MYADM MYL6 MYO1D MYO1E NBAS NBEAL1 NCKAP1
NDFIP2 NECTIN2 NEDD4 NEDD9 NFAT5 NFIA NIBAN2 NKTR NOP53 NPAS2 NPC1 NPLOC4 NR1D2 NR2F6 NR4A1 NR4A2 NR4A3 NRG1 NT5C2 NTS NUCB1 NUCB2 NUDT19 NUFIP2 NUP98
OPA3 OPHN1 OSBPL8 PABPC1 PAFAH1B1 PAN3 PAPPA PAQR5 PCCA PCED1B PCNX4 PCSK6 PDE3A PDE4D PDE7A PDIA3 PDLIM5 PDXK PELP1 PER2 PGM2L1 PHF21A PHYKPL PICALM PIGB
PIK3C2A PIKFYVE PILRA PIP5K1A PKN1 PLAUR PLCD3 PLEKHM1 PLPP1 PMEPA1 PNISR POC1B POFUT3 PPA2 PPIG PPP1R21 PPP2R1A PPP3CA PPP4R3A PRAG1 PRCC PRKCSH PRKN PSD3 PSME3IP1
PTBP3 PTER PTPN11 PTPRK PTPRM RAB1A RAB22A RAB3GAP1 RAB3GAP2 RABAC1 RALGPS2 RARRES1 RASSF9 RBM33 RBM39 RBM4 RBPMS RC3H1 RDH11 REL RERE REST RHEB RHPN2 RIN2
RNF145 RNF169 RPL13A RPL15 RPL18 RPL28 RPL29 RPL37 RPL8 RPRD2 RPS15 RPS16 RPS23 RPS6 RPS6KA3 SANBR SBF2 SCN8A SEC24D SEMA3C SEPTIN6 SH3RF1 SHANK2 SIDT1 SKIL
SLC16A3 SLC16A4 SLC23A1 SLC25A13 SLC25A37 SLC2A3 SLC35F3 SLC35F5 SLC35G2 SLC38A1 SLC38A2 SLC41A2 SLC4A7 SLC7A11 SMAD2 SMYD2 SNAP25 SND1 SNX13 SNX6 SOCS4 SOX4 SP3 SPATA6L SPICE1
SPPL3 SPTLC2 SQSTM1 SREK1IP1 SSH1 SSR2 ST3GAL1 ST8SIA4 STAT3 STAT5B STK39 STRN STT3B SVIL SYAP1 SYT17 TAF1D TANC1 TANC2 TBC1D16 TBC1D8 TBL1X TCP11L2 TENM3 TFPI
TGFB2 TGFBR2 THSD4 THSD7A TIMM17A TLE1 TM4SF1 TM9SF3 TMEM117 TMEM156 TMEM263 TMEM41B TMOD3 TNFRSF10B TNFRSF10D TNFRSF21 TNFSF15 TNPO3 TNRC18 TOB2 TOM1L2 TOR1AIP1 TPM1 TPM4 TRA2A
TRAPPC12 TRMT2B TSG101 TSKU TTC3 TTC6 TTLL6 TTYH3 TXNDC15 TXNRD1 UBE2B UBE2L3 UBR2 UBXN7 UGGT2 ULK1 ULK2 UNC13A UNC13B USP36 USP37 USP53 USP8 VCAN VCL
VEGFB VMP1 VPS54 VSIG10 WAPL WASF2 WDFY3 WDR41 WSB1 WWP1 XPR1 YIPF4 YWHAG YWHAZ ZBTB20 ZBTB35 ZBTB4 ZCCHC10 ZFC3H1 ZNF280D ZNF282 ZNF609 ZNF638 ZSWIM7 ZYG11B

Down-regulated or lower (500):
IGFBP4 ANAPC11 SCGB2B2 ANP32A CNOT2 KRT81 MLH3 ALDH3A1 LDHA RC3H2 VTI1A ATOSA LAMC1 CPNE8 FLNA CLU PRR14L DPYSL2 CPEB3 TRIO GCLC IGF1R CLPTM1 KRT7 NFE2L1
SRRM1 GPC6 CEP128 AKR1B1 CENPK MARK3 FRS2 MYEOV RPTOR ASCC1 SKA2 FMN1 PSMD14 DBI RTN3 SPIDR IFT74 RAB7A RPL39 PYGB DIP2B SLTM ANP32B ACTN4 PLCE1
MYO10 AOPEP FOXK2 LONP1 NEDD4L SMARCA4 MRPS34 PDZD8 ENAH ATP2B4 SUPT6H UGP2 CEACAM6 RFX2 ZNF292 KTN1 NIPBL UBC CENPB SFTPA2 PLEC PNO1 CNTNAP3B LCLAT1 S100A6
RABEP1 SAE1 DBF4B MGAT5 LPP KIF18B NSD1 GSR TUBB4B HCFC1 POLR2L EZH2 VPS45 COX5A CASTOR2 FLNB COPB1 GPR135 IWS1 EIF5AL1 PPP1R12A FANCL SREBF2 GALM P3H4
MAP4K3 TPX2 ZMPSTE24 NCAPD2 UGDH DIAPH3 ETV6 SCAI PCSK5 HNRNPU LRIF1 PANK2 NFIB SRGAP1 DDX54 RGS3 PHGDH RPL35A PSMF1 SMURF1 MBD5 MICAL3 UBAP2 EPHX1 CAPZA1
KDM2A LDLRAD3 NCKAP5 ATRAID SMIM44 SIPA1L3 CTSD HDLBP TIMELESS ITSN2 VPS13B RSF1 RBM26 CLN6 TPI1 EGFR PLEKHA7 AHNAK RPL23 ITGB5 POM121C DGKG RNF43 UTP20 ATG5
MAGED1 ABTB3 TMEM181 MLEC EEIG1 PLEKHA6 LRP8 ADAM10 MYBL2 NOLC1 EPB41L1 TPR RBM3 RRBP1 HAGH NSD2 EBF1 PCDHB16 UGGT1 RABGAP1L LNPEP RBL1 UBE2R2 SCD SLC3A2
ASPM VPS72 EFNA5 PPIB FAF2 ZMYND8 BFAR RPL23A RPLP1 PRDX1 CLIP2 TGOLN2 CPPED1 ADNP SLC6A6 LLGL2 FKBP5 SLC12A2 PRPF40A AHCTF1 RMND5A ATAD2 RNF213 SLC2A6 ZFAND3
RPS11 CHD8 RBM25 SMC5 PUM1 DNMT1 TIMM50 KMT2E SH3RF2 PCYOX1 TAF1B ARHGAP35 SGCD METAP2 KIF14 ORMDL2 GCNT2 CLSTN1 ADAM9 WWOX NOL10 SLC30A6 CHST11 IRAK1 ZDHHC9
TOMM70 HSDL2 ASAP1 CKAP4 UBE2G1 MGST1 BSG PHRF1 MCU ATP7A ANKRD17 FAT1 COMMD10 MRPL30 AKR1B10 PTPRJ DNAJC5 S100A4 VCP TBC1D22A AK1 THADA NUP107 VPS13C RAB10
FKBP2 CAPRIN1 LMBR1 COL5A2 STX8 TCF12 MORC4 PDIA6 HACD3 TALDO1 DENND5B KIF11 CMIP DOCK1 LASP1 FTL RBM14-RBM4 UBASH3B CYP4F3 METTL15 PRKCA AEBP2 YWHAE AKR1C1 PMM2
PDIA4 ABCC1 UPF2 PTGES3 CNNM2 CHD4 ITPA GOSR1 NAA25 CENPP PFN1 LRP6 NLN AGO2 NHSL1 OSBPL10 OLA1 ZC3H3 RPH3AL TTC13 UBE2K HERC1 ATRX COX8A KCTD1
GLO1 AKR1C3 SPTBN1 GNPDA1 VEZT XRCC5 NDUFA2 EIF5B SPECC1 NPEPPS MLPH TOB1 TRAF3 AP2S1 LSM14A INO80 ACTR3 GINS4 ALKBH1 MRE11 MRTFA NOL9 TLK1 RBFOX3 FBXL7
ARL15 RAD51B TBC1D5 CORO2A RREB1 MED13L MAP3K9 PUM2 CNOT4 NQO1 XRN2 ANKRD11 CSPP1 WNK1 BRI3BP GTF2I AGAP1 WWTR1 POLR1A S100A11 MEIS2 CCT5 PRKDC PARD3 TAF3
ANXA1 SMYD3 MKI67 KRT8 AKR1C2 SMAD3 GPX2 SUMF1 FNDC3B ZRANB3 USP6NL TNS3 WRN GPBP1L1 SLC25A2 ACACA UBL4A HEATR1 DYRK1A LIN9 STRN3 MSI2 HSPH1 TUBB PLOD1
SIN3A PA2G4 COG7 DST ALDH1A1 PBX3 PCM1 STK24 SYNE1 ABCC2 KIF21A FARS2 NRCAM CKAP5 SMAP1 KCMF1 LRPPRC DDX56 TCF20 ABTB2 LDHB MEGF9 PKM ACER3 TLK2
TCF7L2 GGA1 GAPDH NR2F2 MAML3 TAF15 TNFRSF10A PIR VKORC1L1 CAMSAP2 NOP56 USP7 NCOA7 CD151 PTMS LUC7L DOCK10 USP25 MAP7 RPLP2 CADM1 RPL19 ANXA2 ZFAND6 POLDIP2
CDCA2 LMAN2 CENPF TNPO2 HSP90AA1 TRIP12 ARHGAP11B PPFIBP1 NUP205 CCNT2 CCDC138 ZSWIM5 AHNAK2 PLEKHA5 MBNL1 SYNRG ACTN1 CRADD KMT5B TOM1L1 CTNNA1 GTF3C2 VPS41 RPL32 PGAP1
PON3 TUBA1B SLC7A5 EP300 GNA12 ATAD2B ANXA4 RNGTT SURF4 TK1 ATP2A2 GRB2 CELF1 UBR4 BIRC6 ASPH CDC73 WDR62 ZFR EPB41L4A DPP8 SLC31A1 BCL2L13 MSH3 GRAMD1B
AATF RPS29 KIF2A KMT2C PAPOLA DHDDS KRT18 ABCC4 UIMC1 JPT1 CHN1 ENO1 CYBC1 KDM3B WDHD1 TNRC6B SLC47A1 CNNM1 DENND4C XPO1 NAP1L1 BAZ1B MAP4 NUCKS1 FTH1
